Gene list: CPC005 VCAP 24H-ca-074-me-10.0
Species: Homo sapiens
Database: Enrichr library LINCS L1000 Chem Pert
Set type: genes differentially expressed after treatment with a drug or compound
Resource: https://clue.io/

Up-regulated or higher (34):
ABAT, ABCA1, ALDOB, AMT, AMZ2, ANKRD12, ASF1A, ATAD2, CANT1, CASKIN2, CD40, CD81, CDHR1, CEP97, CLN3, DDX27, EP300, ERGIC3, ERLIN1, KCND3, LOXL1, METTL4, MYLK, NOC2L, NRF1,
POLD4, RFX1, RIMS2, RPAP1, SLC38A6, SMC1A, SYNGR3, TMEM258, ZSCAN5A

Down-regulated or lower (10):
ARHGAP22 ATRX BDH2 CYP1A1 CYP2A7 DPT GH1 GZMH JADE2 STAMBP
